IL2RB
Homo sapiens, Harmonizome dataset LINCS L1000 CMAP CRISPR Knockout Consensus Signatures

interleukin 2 receptor, beta. The interleukin 2 receptor, which is involved in T cell-mediated immune responses, is present in 3 forms with respect to ability to bind interleukin 2. The low affinity form is a monomer of the alpha subunit and is not involved in signal transduction. The intermediate affinity form consists of an alpha/beta subunit heterodimer, while the high affinity form consists of an alpha/beta/gamma subunit heterotrimer. Both the intermediate and high affinity forms of the receptor are involved in receptor-mediated endocytosis and transduction of mitogenic signals from interleukin 2. The protein encoded by this gene represents the beta subunit and is a type I membrane protein. [provided by RefSeq, Jul 2008] (NCBI Entrez Gene Database, 3560)

Link: https://ncbi.nlm.nih.gov/gene/3560
Set type: gene perturbation
Association: gene-gene associations by differential expression of gene A following perturbation of gene B
Measurement: gene expression by L1000 assay

Increased expression (249):
SSBP2, XIC, NFATC3, LTF, LEF1, IKBKE, MMP9, SMC1A, CYP1B1, GREM1, GAPDH, COCH, G0S2, ATP8B1, CD40, JCHAIN, NUSAP1, CDCA4, NTRK2, TXNIP, DCLK1, TOB1, ZNF160, COMP, TSPYL5,
PRKACB, IKZF1, DEGS1, AEBP1, GOLM1, LOXL1, WDR7, TNC, CCL19, CTSK, MAP7, HAUS2, PPP3CA, DLK1, HNRNPL, FTH1, PIK3R1, FBXW12, COL6A3, BGN, PAX5, PRR11, POMZP3, SIDT2, EPB41L4B,
NID2, GOLGA8A, FST, NPY, PRKAR2B, SH3BGRL, PRG2, ATP8A1, MS4A1, TCN1, PCP4, SCG5, GBE1, CAMP, PTP4A2, LRRC15, ZNF721, ATP2A3, ACSL1, COL10A1, DMTF1, LARS1, TCF7, STT3A, TARDBP,
PRDX2, LSM5, CLC, PRPF4, HMGB2, LRRN3, TAGLN, SCGB2A2, MXRA8, MAF, TMSB15A, HAUS3, HNRNPH3, FSTL1, NTS, BANK1, CD320, OLFM4, CNN3, RBM26, STAB1, DIP2A, CHI3L1, CSF2RB, MTARC1,
GPX4, ISL1, CD19, LYZ, KLHL21, CTSG, CD79A, MAP3K5, FBN2, PKIA, AGTR1, G3BP1, PRKDC, GNAS, IRS2, SCAF4, AGO3, DMXL2, OSBPL8, ALDH2, FIS1, HMGB1, IPO13, MKNK2, PDIA3,
TIMM22, NUTF2, PCDH9, DEFA4, CASP2, NVL, TGFB1, CDC20, RUFY3, ZNF329, PKP1, PCYOX1L, FGR, MICAL2, CCNI, JMJD6, EFNB2, ANP32E, SPN, COL16A1, USP48, TACC3, PDE10A, CYBB, TPSAB1,
PDGFRL, STXBP2, LY75, CYP51A1, CD81, MFAP2, SKIC3, NKX3-1, TAOK1, CLU, GUSBP3, SAR1A, HOXC6, UBA1, PRKAR1A, POLR1B, NEIL1, HSPG2, PRSS3, NOTCH2NLA, BASP1, GPRASP1, RAD21, TCL1A, BCOR,
EIF5A, MCOLN1, POLE3, GAL, PDGFC, ZNF611, POU2AF1, CST7, ABCA2, MYBL1, MAOA, DNAJB14, ZFP36L1, RTN3, CKS2, HMG20B, CSAD, THBS4, CDKN2C, EPHX2, NDUFA5, SETD6, CHKB, LBR, PIP,
RRM1, COLEC12, YTHDF3, ZBTB20, SPOCK1, CBX5, ZFHX4, PLA2G7, PSD3, CYFIP2, AZU1, DBF4, WNT5B, IL2RG, CROCCP2, NUDT11, AKR1B1, CCNF, C5AR1, TPD52, ENAH, MT1X, GOLPH3L, CYTH1, BMP2K,
SDCBP, GALC, PLA2G4A, DGKD, ARHGEF40, RACGAP1, CYTL1, F5, COPG1, MARCKSL1, CD83, GRIA2, PIAS3, TMEM131L, SIRT3, SEC31A, RNASE2, TECR, TMX4, TNIK, TMEM63A, SUCO, SETMAR, AMPD3

Decreased expression (250):
AKR1C3 EIF1AY GAB2 SERPINA5 TNFSF10 SLPI TACSTD2 DHRS2 KDM5D RPS4Y1 IFIT1 DEFB1 S100A8 ARHGEF3 EMX2 MYRF EMP2 KLF6 DRAM1 COG7 ADAMTS1 WFDC2 CCR2 CARMIL1 TFPI
LAMP3 RTP4 IFIT3 DHRS9 CFI AGT GNAI1 AKR1C2 SLC38A1 CLDN10 LMO2 HSPB8 AKR1C1 MS4A6A TCTA CLIC5 MX2 SMYD2 MX1 CES1 MSLN SCNN1A SLC7A11 PAK1 TLR4
ASRGL1 TMEM176B SERPINB8 DDX3Y RAB11FIP1 CYP4B1 LEPROT BAX ANXA9 KRT18 AGPS KLK10 PRNP CASP10 TP53I3 ADAM28 B3GNT2 KHDRBS3 ADIRF TGFBR2 BCAT1 EPS8 HPCAL1 PLK1 TMEM230
IFI44L RMND1 MDFIC CFB S100A9 FOSB SPATS2L KRT7 HPGD IFI44 ABCG2 FZD6 PROM1 PPP1R15A TNNT1 PDZK1 RBMS1 CASP1 PDHX GDE1 EXOC5 TNS3 CD93 UBE2L6 DCPH1
TGM2 ABLIM1 MVP YIPF5 UPK1B ALDH3B1 JPT2 ATP6V1C1 GPC3 SEL1L3 SASH1 ADAM10 CARHSP1 SULT1A1 RNASET2 TNFRSF10B CRK VAMP8 MUC16 SPON1 GPRC5A PMAIP1 SOX4 FERMT1 CDKN1A
CD200 TRAF3IP2 CITED2 YES1 P2RY14 ELF3 LYPD1 TDRD7 DAAM1 ACKR3 KCNJ15 RSAD2 HBB PODXL CARD10 SNRPB C3 TIGAR ASXL2 PECR F2RL1 ZNF706 TFRC TSPAN1 ERBB4
GNA13 KLK5 RPP14 CALCOCO2 TANK IDH2 SCGB1A1 AMDHD2 MYOF NKG7 ENPP2 ISG20 ODAM NQO1 CEMIP STX3 ID4 GPX2 ATG5 ATF3 MRPS28 RBPMS SINHCAF TMOD3 IL10RB
SULT1A2 ZDHHC6 BAMBI RPS6KA3 FRMD4B POLDIP2 PDXK B9D1 RANBP9 LGALS2 DHRS3 PLS1 HIP1 MET ZYX ANXA2 KLK8 MYO5C MARCHF7 INAVA CTSH CX3CR1 PLLP PRKCQ TICAM1
PTGIS MAST4 GPRC5B TMEM135 VRK3 USP9Y FLI1 ELP5 BCL6 KLK7 HIPK3 NPR1 MS4A4A LGALS13 ITM2C HSPA6 SLC9D1 MID1 HSPB1 SLC25A24 PLA2G2A TRIM22 SEMA3B SCGB2A1 CCL14
CYP2J2 SHTN1 PLSCR1 DMAC2L PGF RAD23A CX3CL1 YWHAH EDN3 IFI16 KLK6 CSF2RA GSTP1 OSMR ABHD4 CPM PDLIM1 BFAR EPAS1 LY96 TMEM176A PPP4C ETHE1 SLC47A1 UVRAG
